Dihydrorobustic-Acid
Homo sapiens, Enrichr library LINCS L1000 Chem Pert Consensus Sigs

Set type: genes differentially expressed after treatment with a drug or compound
Resource: https://maayanlab.cloud/sigcom-lincs/#/Download

Up-regulated or higher (248):
ABAT ABLIM1 ACKR3 ACOX2 ACTG2 ACTN1 ACVR2A ADM ALB ALDH1A3 ANKRD49 ANXA10 AP1S2 ARCN1 ARHGAP32 ARPP19 ASPH ATP5F1D ATP6V0E2 AUTS2 AXL AZGP1 AZU1 B4GALT6 BEX1
BEX4 BMI1 BMX BTBD3 BTG3 CADM1 CALD1 CALML5 CALR CAMK2N1 CAMP CAPZB CASP1 CCDC86 CCNE2 CCT2 CD14 CD69 CD93 CDC42SE1 CDK6 CDO1 CEP57 CEP68 CFI
CHEK1 CHI3L1 CHN1 COBLL1 COL4A5 CPE CSDE1 CSGALNACT1 CSRP1 CST6 CTSZ CUX2 CXCL10 CXCL11 CXCL9 CYB561 CYLD CYP26B1 DCHS1 DCK DDR2 DHRS3 DMTF1 DMXL2 DNAJA3
DPYD DSP EHBP1 EI24 EPB41L4B EREG EXOSC4 FADS2 FERMT2 FRS2 FXYD5 GABRE GATM GBP1 GBP2 GCA GLDC GPAA1 GPM6B GPSM2 GRAMD2B GRWD1 GSTM3 GUCY1A1 HDAC9
HNRNPA0 HNRNPL HP HSPG2 IFRD2 IQGAP2 JMJD6 KANK1 KHDRBS3 KIF5C KIT KMT2A KRT14 KRT17 KRT23 KRT5 KRT7 LMO2 LOX LOXL2 LPL LTF LUM MAD2L1 MAFF
MAN1A2 MCM6 ME2 MED17 METTL18 MFAP2 MGP MMD MMP7 MMP9 MRTFB MSANTD2 MSL1 MT1E MT1F MT1H MT1HL1 MT2A MTUS1 MXRA5 MYBL2 MYO1B NDRG1 NELL2 NOP16
NPY NUP62 ORM1 PBX3 PCGF2 PCOLCE PDE4B PDLIM4 PDZD2 PFKL PFKP PI3 PIK3R1 PLOD2 PLS3 PLTP PMM2 POGK POSTN PPL PPP2R1B PRKACB PSD3 PSMD2 PSTPIP2
PTGIS PTX3 RAB11FIP2 RAB23 RANGAP1 RARRES1 RBM39 RBP4 RCAN2 RHOB RNF38 RRP8 RSL1D1 S100A7 S100A8 S100A9 SAMSN1 SC5D SCARB2 SCG5 SCGB2A2 SDC2 SELL SERPINF1 SERPING1
SLC29A1 SLC2A5 SLC39A8 SLC4A4 SNX7 SORL1 SOX9 SPINK2 SPRY1 SRM SRP72 SRSF6 ST6GAL1 STMN2 STUB1 SULF1 SUN2 SYT11 TASOR2 TENT4A TGFB3 TIA1 TIMP3 TMEM123 TMEM164
TMEM45A TMEM47 TNC TNS3 TPD52L1 TRAF3IP2 TRAPPC3 TRIB2 TRPS1 TSPYL4 TUBA4A UBA6 UBE2C UBE4A USP16 VPS72 ZBED5 ZDHHC6 ZFP36L2 ZMIZ1 ZNF232 ZNF432 ZNF91

Down-regulated or lower (244):
ABCC4, ACBD3, ADI1, ADIPOR1, AGA, AGR2, AHNAK, AHSP, ALAS2, ALDH5A1, AMDHD2, AMZ2, AOC1, APOD, AQP3, ARHGAP6, ASNS, ATP6V1D, AVPI1, BAD, BAMBI, BASP1, BCL2L13, BLVRB, BMP7,
BRD2, CACNA1D, CANT1, CAPG, CAPN2, CCL5, CD1B, CD55, CD86, CDC45, CDK7, CDKN1C, CEACAM5, CELSR1, CIT, CKB, CLCN3, CLIC3, CLIC4, CLIC5, CNIH4, COL4A3, CPOX, CREB3L1, CST1,
CTH, CTSE, CXCL5, CYP1B1, CYP4B1, CYP51A1, DDIT4, DDX3Y, DESI2, DHCR24, DLK1, DNAJB1, DPYSL2, DRC8, DRC9, E2F2, EDEM1, EIF1AY, ELF4, EN2, EPB42, EPHX1, FABP5, FABP6, FBXL14,
FBXO11, FCGR2A, FCGR2B, FCRL2, FDXR, FGFR3, FIS1, FOLR1, FXYD2, FZD2, G3BP1, GAL3ST1, GALC, GOLT1B, GPR137B, GPRC5A, GREB1, GSTA1, GSTP1, HBD, HIC2, HLA-DQA1, HMGCS1, HMOX1, HSPA1A,
HSPA6, HSPB8, ICAM4, IFI27, IGF2BP3, IGFBP2, IGFBP5, IKZF1, IL6R, INHBA, ISG15, JCHAIN, JPT1, KBTBD11, KCNJ16, KDELR3, KIF5B, KLF4, KLK10, KLK11, KRAS, KRT13, KRT19, LAMC3, LDHB,
LEF1, LGALS1, LGALS3, LLGL2, LRRC17, LRRC23, MAGEB2, MAGED1, MAGED2, MAOA, MBNL2, MEIS1, MRPS16, MSLN, MSMB, MXI1, NAP1L1, NEFH, NETO2, NEU1, NPC2, NR4A1, NUP85, ODC1, OGA,
ORAI3, ORC1, P3H2, PAPSS2, PCCA, PCSK5, PCSK6, PEG3, PFKM, PHLDA1, PHLDA2, PIGB, PLA1A, PLEKHA5, PLPP2, PLXNA1, PMM1, PPP2R5E, PRAME, PRKCZ, PRR15L, PSMD9, RAB11FIP1, RALGDS, RAP2A,
RBKS, RGS10, RHCG, RNASET2, RPS4Y1, RRAD, RRAS2, RYBP, S100A11, S100A6, SCGB1A1, SERPINE2, SFTPA2, SFTPB, SFTPD, SGPL1, SH3BGRL, SH3GLB2, SHMT2, SLC16A4, SLC16A6, SLC17A3, SLC2A1, SLC2A3, SLC47A1,
SLC6A15, SLC7A11, SLCO4C1, SMPX, SPEN, STAG2, STAR, STX18, SULT1C2, SYNGR3, TAX1BP3, TCF21, TESC, TFF1, TFF3, TFPI2, TJP2, TM9SF3, TMEM255A, TMEM94, TMSB15A, TNFRSF10B, TNNC1, TNNT1, TOB1,
TPPP3, TRIM38, TRIM8, TSPAN8, TST, TUBA1A, TXNIP, UBQLN2, UQCRB, VAMP1, VEGFA, VIM, WBP11, WFS1, WIPI1, WNK1, XK, YIPF6, ZDHHC11
